Organism: Homo sapiens
Source: CM4AI KOLF21J CRISPRi Gene Perturbation Atlas, Harmonizome

Up-regulated genes (243):
AANAT, ABCC9, ACAD9, ADAMTSL2, ADGRF5, ADGRG1, AIRE, AKR7A3, ANKRD20A1, ANKRD62, ANP32A, APBA1, ARHGAP15, ATR, AVPR1B, BAG2, BBS10, BSX, C10orf90, C20orf204, CA7, CABCOCO1, CALCA, CALML6, CARD18,
CBY2, CCDC68, CCNB3, CCNDBP1, CD19, CD244, CDHR5, CFHR2, CHI3L2, CHRND, CIAO1, CIMAP1D, CIMIP6, CLEC4C, COX5A, COX6A2, CR1L, CRTAM, CRTC3, CSTA, CSTL1, CTAGE15, CTRL, CX3CL1, CXorf58,
DENND10, DLX3, DMP1, DNASE1L2, DOK7, DRC1, DRC3, DUSP26, EFCAB3, ENPP6, FAM151A, FAM174B, FCER1G, FMO2, FNDC5, GAB3, GDA, GFI1, GGN, GIPC3, GMNC, GNA15, GP5, GPAT2, GPBAR1,
GPR12, GPR150, GPR179, GPR33, GPRC5C, GRAP, GREM1, GRXCR2, GSC, GYPB, H2AC16, H3C3, HCK, HES2, HIC1, HKDC1, HUS1B, IGIP, IL2RA, IL2RB, IL40, IL4I1, INHBC, IRGM, IRX5,
ISM2, ITK, KCNT1, KCTD21, KIF4B, KLHL6, KNG1, KRT15, LAPTM4B, LAPTM5, LMNTD1, LMOD3, LOC124900192, LOC124909439, LPCAT4, LST1, LTB, LY6G6D, MAD2L1, MED24, MEIS1, MIX23, MMP15, MMP20, MRPL47,
MUC17, MUC5B, MVD, MYBPC1, MYL7, NAT2, NBPF8, NEUROD2, NEUROG3, NGB, NKX2-6, NPR3, NR1D2, NR5A1, NSG2, NXT2, OR51I2, ORMDL1, P2RY4, P2RY8, PADI1, PATE2, PCDHGC4, PHOX2A, PITX3,
PPAN, PPDPF, PPP1R3E, PPP4C, PRMT1, PRSS22, PSORS1C1, PTH1R, PTMA, PTPN20, RAG2, RASSF7, RELN, REP15, RGMA, RGS8, RNF112, RNF187, RPL11, RPL13, RPL18A, RPL29, RPL3L, RPS14, S100A2,
SBK3, SCRT2, SERPINA12, SH3TC1, SH3TC2, SHBG, SKOR2, SLC16A6, SLC22A11, SLC23A3, SLC25A26, SLC36A3, SLC5A9, SLC6A18, SLC6A20, SLTM, SMIM35, SNRPD1, SOSTDC1, SOX14, SPACA9, SPATA24, SPEGNB, SPINK6, SPINT3,
SPMAP2L, SPRN, ST18, ST6GALNAC2, STMND1, SUPT20HL1, TBC1D3L, TBPL2, TBX20, TEKT5, TERT, THEM5, THTPA, TM4SF1, TNFAIP3, TNFRSF19, TNFRSF6B, TNFSF13, TRPM5, TRPM8, TRPV5, TSPAN8, TSSK4, TTLL6, UCKL1,
UNC13D, UROC1, USF3, USH1G, VAMP8, VAPA, VN1R1, WNT3A, WNT8B, ZBED6, ZC4H2, ZDHHC19, ZDHHC22, ZNF121, ZNF24, ZNF28, ZSCAN23, ZWINT

Silenced gene: HOMER3
